# 3hr chloramphenicol

Organism: Rattus norvegicus
Source: Enrichr library TG GATES 2020
Set type: genes differentially expressed in rat or human cells and tissues after a compound
Resource: https://toxico.nibiohn.go.jp/english/

Genes (35):
Dusp6, Aurka, Nfe2, Golm1, Flcn, Id4, Id2, Tomt, Por, Hycc2, Nipal2, Snap29, Rnf6, Cited2, Mknk2, Asrgl1, LOC102555400, Alas1, Fgf21, Gadd45b, Akr1c12, Xpo1, U2af1l4, Ildr2, Ccnl2,
Sapcd2, Srxn1, ALDR5, Zfp207, Fabp5, Plekha5, Gucy1b2, Usp18, Rab30, Ccdc77
